Organism: Homo sapiens
Source: Enrichr library Gene Perturbations from GEO
Set type: genes differentially expressed after knockdown, knockout, mutation or overexpression of the named gene
Resource: http://www.ncbi.nlm.nih.gov/geo/

Up-regulated or higher (277):
TSPAN5, ANGPT1, IP6K2, SPP1, SMPX, LMO4, DNAJB6, SPEN, ISOC1, FKBP3, NR2F1, DERL1, AKR1C2, TTBK2, NME7, DEFB1, SETP4, ORAI2, PDE4DIP, USP36, CEP72, AQP4, KCNA1, EFHD1, CCN2,
MAP2K1, KRT10, NEDD9, NUAK1, OAS1, IFIT3, PPL, GNG13, CEL, CLDN3, BGLAP, TPST2, ADGRA3, THY1, PECAM1, FASTKD5, C1orf115, CA2, RNF111, ADARB2, TIE1, NFAT5, EPHA4, BCLAF1, AVEN,
ZRSR2P1, DUSP1, BLTP2, MRAS, CES3, HSPA2, ITPKA, RGS16, SV2C, ZNF654, NCAPD2, DHCR7, PFKP, KCMF1, IFIT1, SAC3D1, P4HA2, CDKN1C, SLC6A12, KLF2, DDX23, HERC6, CA8, AKR1C3, BRINP2,
CNIH4, FSCN1, CACNG3, NGRN, EGLN1, BAZ1A, TMEM243, FKBP5, NFKBIA, CAV1, SRGN, TPD52L1, IFI44L, MRPS15, FZD7, EIF2S3, S100A6, MYOM2, RFX7, H2AZ1, RNF24, TATDN2, SLCO4A1, LOC348162, GRB2,
NFIL3, CKS2, SCUBE3, ID2, SYN3, GP6, ISG15, ANXA3, PLGLA, RND2, RGS9, AOC2, WASL, CDIP1, LOC100510224, PTMAP5, TAC1, MYBPC1, LRP4, SYNC, GUCY1B1, AUP1, NXN, XIST, SLC16A10,
JMJD6, PYGM, SCN3B, FIP1L1, TM6SF1, CLMN, HERPUD1, ZNF668, METTL2B, ALOX5AP, PSMB8, FGL2, HSP90B1, SYT13, SNIP1, COQ8A, HERC2P3, PANX1, CRISPLD2, CDA, KDM4A, TMEM33, PMEPA1, MEGF8, RASA4,
ITPKB, EDNRB, MID1IP1, HSPB8, KLHL21, S100A4, ZNF263, GEM, ANKRD36, MARCHF8, QDPR, JAK1, PHACTR1, PPP1R17, EMP3, MT1E, CD48, RBM4, H1-2, ARL17A, PHF10, METTL16, MAFF, SASH1, MRPL22,
CD53, SFRP1, ACYP1, ILRUN, SLC5A3, FAM110B, STN1, CCNB1, SF3B3, TSC22D3, AMIGO2, ADIPOR2, NAPG, HDAC5, PTMA, RORA, SLC7A9, YAF2, CYP39A1, MYOT, KDM6A, PNMA2, GPNMB, P2RX7, FILIP1L,
KIF1A, LAMP2, WSB2, SAR1B, PENK, ZBTB16, RSAD2, CCDC69, GUCY1A1, AKR1B1, SFTPA2, ZMYM5, SPECC1L, NELL2, ZFR, PRKCE, ANGPT2, NTS, LOC100510525, SIK1, GAS2L1, SHROOM2, ATG101, LARP6, NSG1,
GLRX2, HLA-F-AS1, RGS1, DHX9, USP10, TEAD1, HIGD1B, BMPR2, H2AC6, ZNF551, IER5, CEP76, SNHG3, SACS, ERBIN, ZNHIT1, USP2, CXCR4, ID1, MTHFD2, DDIT4, GABRG2, IFI6, SYT17, RSRC1,
DPP3, C1orf216, PERP, GPR12, SLC14A1, NPTX2, PRPS2, FAM171A1, ARHGAP32, NDUFA8, MRPS30, EZR, MT1M, MFHAS1, GUSBP15, LOC100129361, TMEM158, KLF4, SNUPN, PID1, TAGLN, EGR2, C5AR1, CRCP, FXYD7,
ZNF329, NFIC

Down-regulated or lower (323):
AMT KRT31 CPLANE1 SYNE3 PLCH2 S100B C12orf43 GAMT TBL1XR1 NAIP RMI1 PDE1A EPS8L2 IQSEC3 CLK4 JAM2 ZNF702P GLMN DDX3Y CLGN GPRASP1 KDM5D TUG1 DOP1A DBNDD1
YTHDC2 AMY2B LETMD1 MFSD1 PAAF1 ANKRA2 RYR1 TMEM14B ECHDC2 C2CD5 AGTPBP1 FAH PIGQ HBB ACBD4 EIF1AY SHTN1 TUBG2 EXOC1 HCN2 NLGN4Y LMO2 CIRBP KIAA0408 DNAJA4
FAM110D TTC17 PYROXD1 ADI1 CDKN2B LRP2BP NETO2 C3orf18 TRANK1 ADAM11 HSPB7 USP34 DYNC2H1 MLST8 ADA2 ASIC3 ICAM5 ARMCX4 ZP2 HBA1 CHAD CHL1 USP9Y TRIM9 ZBTB20
SLC17A7 SLC26A2 COX20 PPDPF SMAD1 PAQR6 HDAC9 GTF2H4 CYP26B1 PCYOX1L GALNT12 HSPA6 ZNF135 RMND1 GPHRB SKAP2 ZIM2 TCF15 TIA1 OPLAH ATM FAAH NCAN KCNJ2 MYLK3
TMEM260 PIGZ MAGI1 MON2 PMS1 QTRT1 DENND4A RNFT1 FAHD2B MSL1 COL9A3 FAM86B1 SLK LAMB1 TLE2 RELN PSPH RALGPS2 POLR1HASP ANKRD6 PHTF1 RHBG TENM1 FIBP ABITRAM
ANXA6 PSIP1 DAB2 RPS4Y1 LRRC37A4P PRUNE2 CPLX3 AHNAK2 HAMP TARBP1 MOG SLC8A2 SCNN1D PDZK1 CASP8AP2 DZIP3 MAN2C1 GCC2 SLC6A1 HLTF IBTK LOC100507397 GOLGA8B GRIA2 ZNF518A
MLH1 AVIL CEMIP FAAP100 USP32P2 GSTT1 DLEU2 ALDH1A3 ZNF451 SERPINA3 TIMM9 CCR10 LYRM9 VPS4B BCAS2 CPVL HP BCKDK RASGRP1 SUCO CCNH PDLIM1 AGK FNIP1 LRP1B
LIN7C SLC7A11 ZKSCAN7 NDST3 TRMT13 KIAA0485 SRP19 AZI2 SLC30A9 HBD DMXL2 RGS17 HSD17B14 AGL THAP9-AS1 SPATA6L NME5 P4HA1 CACNB4 AKAP11 PAGR1 REX1BD PIEZO1 ANKRD28 C1QTNF3
CA9 COL21A1 MINAR1 MINDY3 LRCH1 ZFAND1 SDS PGAP1 RGS11 VIPR1 DLG4 SKIC3 SINHCAF WASHC5 BDNF ATG2A SPCS1 VSNL1 ADSS2 SLC2A4RG CALB2 ADAMTS5 ZKSCAN1 PCBP4 XK
DKFZP564C152 SMCHD1 NAE1 SIDT1 PILRB GOLGA6L5P NEUROD1 ABCA5 DAO P2RX4 LINC00597 CDK5RAP3 ART3 ALDH8A1 DHDDS LINC00342 VIPAS39 ZNF83 ADAP1 JMJD7-PLA2G4B TAF1D NANOG ZFC3H1 ATR PTPRR
SVEP1 USP16 FZD6 PER3 ZNF706 CATSPER2P1 TNFRSF12A CFHR1 LOC441204 CD93 ME3 TIMP4 SLPI ZFYVE21 ARHGAP29 GDF10 SNTG1 GOLGA8H CP ANK2 OPA1 CNN3 CD24 ACP2 PBLD
SLC26A10P IL11RA GSTZ1 COL13A1 PIK3CA ZNF337 PIK3C2A RNF170 PRKAG1 TMEM106B SH3GLB2 STXBP5L RBM3 DHRS11 KDM4C HERC3 MYO5C DEPP1 FKTN SLF2 VPS13A LOC100506076 SKIC8 PPIP5K2 HPCA
ZDHHC8BP MDN1 REC8 TRAPPC2L PRODH BTBD8 FAM131B ZFYVE16 U2SURP OARD1 EGR4 ALG6 ST18 HPCAL4 UPP1 GABBR1 COQ4 ING3 KIT SLC25A22 MMD TTTY15 GYS1

Gene list: GRN deficiency (mutation) human GSE13162 sample 1720
Study: GSE13162
